UBE2Q2
Homo sapiens, Harmonizome dataset LINCS L1000 CMAP CRISPR Knockout Consensus Signatures

ubiquitin-conjugating enzyme E2Q family member 2.  (NCBI Entrez Gene Database, 92912)

Link: https://ncbi.nlm.nih.gov/gene/92912
Set type: gene perturbation
Association: gene-gene associations by differential expression of gene A following perturbation of gene B
Measurement: gene expression by L1000 assay

Increased expression (249):
COL3A1 SLIT2 SPARC SYNGR3 BGN DLK1 SNX7 MMP2 COL1A2 PLCB1 TNS3 KIF20A TMSB15A COL6A1 ADGRG6 NMU MAGEA3 AURKB NID1 VPS72 IMPA2 RPS6KA2 DPYSL3 CTNND1 MFAP2
COL6A2 GNAS NCAPD3 TNS1 RNF130 KDM5D PTP4A3 MAGED1 MN1 PAFAH1B1 BAD MYO5C KANK2 LUM NIBAN1 CIT CERK KIF18B HGSNAT PSRC1 QKI FASN PRKDC RRBP1 MEIS2
TRIB3 GANAB CASP2 TFAP2C DDHD2 DPYD PBX1 RERE FBLN1 AUTS2 TMX4 GNG10 ASPN SFTPB ADGRA3 SREBF1 COL6A3 LTBP2 SIDT2 TARDBP CD93 LAMC1 PCP4 SYNE2 DNAJA3
FRY TJP2 NPC1 SFTPA2 SLC25A14 TBL1X MAGEA12 IL13RA2 MYH11 DCHS1 CD302 IFITM3 EGFL6 NXN ABCC4 ARHGEF40 RTN1 RXRA ACO1 RIN2 PGD PER3 NR2F1 KAZN VWF
CPT1A LAMA4 SHB FCN3 ACADVL SOBP GRK5 VTCN1 KRT18 CRIP2 NSD2 GSTT1 DMD OGFOD3 RAB20 A2M PSIP1 APOBEC3B PMM2 HMGB3 TLE4 ACACA LGR5 PGC SMCO4
FBLN2 ANO1 PTCH1 FGFR3 BCL6 LRIG1 RAD51AP1 SEC16A BTBD3 SFTPD FOCAD ADAM9 LPAR6 COQ2 ESPL1 CROCCP2 AMPH HYOU1 ACSL3 ASNS CRISPLD2 EFNB2 ISYNA1 DICER1 KIF1B
CBS ADGRL2 PKD2 LMNB2 CREB1 PTGIS ATP11B NDC80 PDZRN3 CX3CR1 ID1 SMCHD1 BCAT2 INSIG1 BCAP31 HOOK2 ZNF217 OTUD3 CCDC92 ENG NR2F6 GLB1L2 NAGA LBR TIMELESS
C1R CACNA2D2 ZNF589 FBXO5 COL15A1 AKR7A2 TSPYL4 SH3BP4 TENT4A IRAK1 CST3 SEMA4C SETDB1 SLC19A1 C9 VCAN MSLN SMC2 SFTPC GIMAP4 COL5A1 KIF11 FGFR1 EIF5A ALDH1A2
STON1 MAML1 DDAH1 SMC5 CDC42EP3 CEP55 MOXD1 DFFA UNC13B CETN2 CHTOP HNRNPH2 SORL1 ZNF512B EML1 TNFAIP2 PDGFRL LMO3 SPOCK1 FLI1 SLC37A4 ACAD8 DCN GTSE1 ARG2
SNX10 RBPMS SSBP2 HELLS FAM193A IGFBP2 NACC2 FMR1 ATP9A KIF14 ATP2A2 SERPIND1 PLXNB2 F13A1 C4BPA CDH5 EIF1AY PLEKHB1 FAM111A MPZL2 PCMTD2 IFITM2 SPON2 PTBP1

Decreased expression (249):
CA2, TIMM22, CXCL8, CXCL14, MAP7, CSTA, CA12, S100A9, MMP9, H1-2, ZDHHC6, CRYAB, CLCA4, HSD11B2, LTF, ISG20, ABCG2, F2RL1, NVL, BTG1, SATB2, GRB7, KLF6, STK17A, HSPA2,
CXADR, SCGB2A2, LXN, PITX3, ABHD5, CXCL3, MARCKS, IPO13, P2RX5, CEACAM6, BASP1, ANO10, KRT81, SLC38A1, DNAJB9, CRISP3, SNCA, MAP1LC3B, TFF1, CRABP2, BBOX1, EAF2, SAT1, CLDN8, ADM,
CD58, SCGB2A1, F3, H2AC6, JMJD6, S100A14, CST1, CRK, RRAGC, KRT6B, APOD, PTP4A1, S100A8, CNOT4, CHGB, SLC26A3, GMFB, CXCL2, PI3, PDZK1IP1, CEACAM1, MUC2, MXI1, TCN1, SLC39A8,
H2BC5, IER5, SERPINB5, CEACAM8, BEX1, LYN, PALLD, PPBP, EDN3, TP53I3, FABP5, PDCD4, MAFF, RCAN1, CNIH4, DAXX, S100A7, GPRC5A, DSP, SNAI2, ABLIM1, BAMBI, LGALS4, HMOX1, CDKN1A,
KRT14, FCGBP, HSPA1A, SERPINB1, MS4A12, HBD, UBE2L6, DEFA4, CDH17, CTSG, MX1, GCNT3, SERPINI1, RGS10, PERP, CLC, TUBB2A, MPHOSPH6, ZG16, PHLDA2, UFM1, PSMB9, SWAP70, TFRC, SPINK1,
PIK3IP1, KRT6A, DHRS9, ERAP2, MRPS18A, GM2A, C3orf52, SMPDL3A, CLTB, RAB9A, SNX11, ZFP36L2, CDC42, INHBA, LITAF, CEACAM5, DUSP5, SEL1L3, MS4A1, RIOK3, ZBTB38, CXCL12, KYNU, KRT20, ACYP2,
TNFRSF12A, SFN, LAMC2, DIPK1A, CA4, VAMP8, CKS2, IFIT1, PIK3CA, CXCL1, LGALS2, CCL19, NME4, BCL2A1, CXCL13, KRT5, OAT, CCL20, ATG3, ZNF281, TGFA, RHCG, CTSD, SCGB1D2, TSPAN3,
BUD31, GJA1, PDCD10, GPA33, UQCRH, TNIP1, BLVRB, IFIT3, DSG3, MRPL18, YPEL5, LCN2, PRSS23, MVP, MAFG, ACOT13, COL17A1, IFI27, TRAPPC6A, CD79A, TSPAN1, TSC22D2, BPI, SS18L2, AOC1,
PIGR, ATP1B2, SEC62, CGRRF1, CCR7, RND3, ADAMDEC1, TM4SF20, SELENOP, H2BC9, ZMAT3, IDI1, EVI2A, RPS27L, KCNF1, SELENOT, TFPI2, TOM1L1, CSNK1A1, PKP2, TDP2, TAF9, ROBO1, FAM162A, MT1X,
DUSP10, AKR1C3, ZNF91, HSBP1, SEPTIN4, SPINK4, PLEK2, PRG2, HSD17B8, CEACAM7, VPREB3, CDK14, PLCL2, RBM34, RRAD, MEP1A, PCOLCE2, FHL2, TIMP4, GSTO1, SH3BGR, SGK1, LEFTY1, ZYX
